# CPC005 HT29 6H-qx 222-10.0

Organism: Homo sapiens
Source: Enrichr library LINCS L1000 Chem Pert
Set type: genes differentially expressed after treatment with a drug or compound
Resource: https://clue.io/

Up-regulated or higher (52):
ABI2 ANGPT2 APOF ARL4C ASPH ATXN10 BECN1 BMAL1 BRD7 C6orf62 CCND2 CD207 CDK10 CEP68 CEP85 CIRBP CLU CTBP2 CTSL CYP2R1 DCLK1 DOCK9 DPM3 DPT DR1
ECEL1 ENSA ESYT1 GABRA6 GAPVD1 GNL3L GRM8 HDC HES1 HNRNPA3 HTR3A IFNA2 ISL1 ITFG2 LARP1 MIA2 NFIB NOX4 NRG1 OR10J1 PANK3 PPP6R1 PRKX RASA1 RGS10
TCF20 ZNF132

Down-regulated or lower (26):
ARFGAP1, DUSP4, CDKN1A, APEH, INPP1, ENOPH1, CPED1, SMC4, DOK1, ARMH3, DHTKD1, PRKACA, SLC27A3, ALDH9A1, FBXO21, CHRNA3, CHIC2, ESR1, TERF2IP, ASMT, GRN, ZNF79, CLEC1B, ALDOA, MMP1,
ELAVL1
